TK2
Homo sapiens, Enrichr library LINCS L1000 CRISPR KO Consensus Sigs

Set type: genes differentially expressed after knockdown, knockout, mutation or overexpression of the named gene
Resource: https://maayanlab.cloud/sigcom-lincs/#/Download

Up-regulated or higher (246):
NREP, MEIS1, MICAL1, MAF, HS2ST1, LEPR, PCOLCE, AKR1C1, ARMCX2, DKK3, PPP1R14B, IL1R1, SERPINF1, RTN2, SPHK1, IDH2, SCD5, TMSB15A, NEBL, RAB4A, AQP1, ATP1A2, MAGED1, OLFML2A, MAGEA12,
NUTF2, TNFRSF10B, HAUS4, SYNM, DCX, SLPI, IFI6, NES, PCBP2, PFKFB3, CASP2, COL9A3, PROM1, WNT5A, DDHD2, CES1, SORBS3, IGSF3, PRPF6, PMP22, ZNF652, ISL1, MEIS2, GPX7, PLTP,
ABCA1, AQP3, CD82, TIMP3, RBP4, GPX3, CX3CL1, GABRE, ACSL1, DVL3, KRT7, SOX9, METTL17, TSPAN4, SPARC, RARRES1, IGFBP6, MAGEA3, FSCN1, AHCY, PCBP4, MLF1, YBX1, CYB561, CNR1,
ACKR3, SMTN, KRT23, AOPEP, LIMCH1, DLK1, DIPK1A, C7, MID1, ADAMTS1, SDC2, RIPK4, PUF60, CNN2, A2M, PARP2, PCNA, COL4A1, EIF2S3, GPM6A, PRAME, LTBP2, CFD, PTPRM, L1CAM,
SCAND1, PDE4DIP, CPNE1, SRPX, ALDH1A3, CKB, EEF1D, PLA2G2A, TPPP3, TNS3, TUBB, AKR1C2, LAMB3, MUC16, NDRG2, FXYD6, PFKP, FOXC1, MGLL, TBC1D16, GMDS, SDR39U1, ARMCX3, WLS, EML1,
MPPED2, DMD, CD81, PCP4, CIRBP, BCHE, NKX3-1, AUTS2, CCNB1IP1, SETBP1, TGFBI, OLFM4, MAB21L2, FAM114A1, EIF1AY, NOP53, NFIB, SNAP25, MATN2, MAGEA6, PLCB1, ADA, GSTP1, PRPH, CYP4B1,
LGALS3BP, SCRG1, PENK, TYRP1, KDM5D, FEZ1, CSTA, SLC14A1, PCOLCE2, ZFHX4, SH3BP4, IMPDH2, FAM171A1, PHOX2B, FHL1, TTC3, ATP2A2, AKT3, DDAH2, PIGP, MT1M, GNAS, COL6A1, KRT17, SNRPB,
RELN, PKM, RGS3, MAB21L1, KRT15, KRT5, LAMA5, OXA1L, ATP9A, SFRP1, ARHGEF40, PIP, LTBP3, MXRA7, TRIM29, ZBED2, KRT14, TBX3, ARMCX6, ALCAM, CIB2, SLC39A4, TIMP4, UTP14A, TMEM100,
LPL, GSN, TF, LTF, PDZRN3, TCF7, EYA2, CHRDL1, NDRG3, LAMB1, KRT19, NCOR2, GRN, SCGB1A1, BGN, GNG4, PWP1, ITGB4, APEX1, SPOCK1, DOK5, GPM6B, PRKD1, ZW10, COL7A1,
TNC, SCARA3, RPS4Y1, HMGA1, SOBP, FASN, SCMH1, CRIP2, COCH, HEY1, MRC2, TP63, FERMT2, SMAD6, MAP4K4, EFEMP2, FADS2, NCALD, MN1, PKIA, TRIP10

Down-regulated or lower (240):
ABCA12, ABHD3, ADAMDEC1, AGR2, AHCYL2, AIDA, AIM2, ALB, ALDH1A1, ANXA2, ANXA4, AP1AR, APLP2, AQP8, ARL14, ASNS, ATP6V0E1, BIRC3, BLZF1, BSG, C2CD5, CA2, CALB1, CAPN2, CASD1,
CASP1, CASP10, CASP3, CASP8, CCL5, CD2AP, CD46, CD55, CDS1, CEACAM6, CEACAM7, CEBPZ, CEP350, CGA, CHAC1, CHD1, CHORDC1, CITED2, CKS2, CLDND1, CLEC2B, CNIH4, COL5A2, CPA3, CPB1,
CRCT1, CRISP3, CSF2RB, CXCL10, CXCL11, CXCL13, CXCL9, CYP2C8, DAPK1, DCPH1, DENND1B, DNAJA3, DNAJC12, DPP4, DSP, DUSP5, E2F2, EIF1AX, ELL2, ENOPH1, ENPP1, ESR1, ETNK1, F2RL1, FAM117A,
FAM222B, FASTKD1, FBXL5, FBXO28, FGL2, FZD5, FZD6, G3BP1, GALNT10, GALNT3, GALNT7, GATA6, GCG, GCH1, GLCE, GLIPR1, GLS, GOLM1, GPR37, GPRC5A, GREB1, GSPT1, GSTT1, GUCA2B, GZMA,
HK2, HPGD, HPN, HSPA5, HTR2B, IDO1, IER2, IFIT2, IFNGR1, IL32, INPP5F, ISG20, ISOC1, ITGA4, ITPR1, KDR, KRAS, LAPTM4B, LGALS2, LGALS4, LRRC15, LSM5, LST1, LY96, MALL,
MAN2A1, MAP4K3, MAP7, MBNL2, MED13, MICAL2, MICU2, MKRN1, MOCOS, MRPS2, MS4A12, MTCL1, MYO6, NAT1, NCK1, NDFIP1, NFE2, NFE2L3, NLK, NOTCH2, NRIP1, NUP133, NUSAP1, NVL, OPN3,
PAEP, PANK3, PARM1, PAWR, PDHX, PDIA3, PDZK1IP1, PHACTR2, PIGB, PKP2, PLA1A, PLAAT3, PLAAT4, PLAC8, PLEKHB2, PLEKHF2, PLS1, PODXL, PON2, POSTN, PPM1B, PPP2R5E, PPP4R3A, PRKAR2B, PRPF40A,
PRSS8, PSMF1, PTP4A1, PYCARD, RAPGEF2, RASGRP1, RCAN2, RHOB, RMND5A, RNASE1, RNF11, RNF138, RNPS1, RSAD2, S100A7, SAMD9, SEL1L3, SERPINI1, SFRP4, SGPP1, SIRT3, SLAMF7, SLC16A1, SLC1A1, SLC25A24,
SLC27A2, SLC30A1, SLC35D1, SLC38A1, SLC39A8, SMPDL3A, SMPDL3B, SNAP23, SPAG1, SPINK1, SULT1C2, TARP, TBC1D31, TBC1D9, TDO2, TFF1, THBS1, TMEM106B, TMEM126B, TMEM158, TMEM176B, TNFAIP8, TPD52, TPK1, TRA2A,
TRANK1, TRAPPC3, TRAPPC8, TST, TTC39A, TXNDC9, UBA6, UGP2, UGT2A3, UPP1, VAMP8, VPS13A, WT1, WWP1, ZBTB20
